Organism: Homo sapiens
Source: Harmonizome dataset NIBR DRUG-seq U2OS MoA Box Gene Expression Profiles
Set type: drug perturbation
Association: gene-drug perturbation associations by differential expression of gene following drug perturbation
Measurement: gene expression by RNA-seq

Increased expression (1253):
TAGLN, KRT17, SDC4, MT2A, ATP6V0B, PLAUR, HMGA1, CSRP1, UPP1, EIF6, TIMP1, KRT34, LINC02762, ADRM1, PHLDA2, HRNR, LSM7, RANGAP1, SLC52A2, CDC20, CIB1, SPHK1, RHOC, PLOD3, SNRPB,
SMAGP, TIMM13, BOP1, MT1E, MAPKAPK2, PDLIM4, MYDGF, KIFC3, ARPC4-TTLL3, TOMM40, TRPM2, TSPO, ZYX, PCSK7, KRTAP2-3, MAP2K3, DVL1, CLIC1, HGS, MYL9, SRMS, MFSD2B, ZNF593, SSR3, IL11,
PLEC, MAPKAPK3, RPS19BP1, SLC3A2, CD81, TGM2, GUK1, NOP16, PFN1, RPL31, PSMD2, SEC61A1, WDR46, EIF4EBP1, RNF145, EIF5AL1, SEMA7A, MAP7D1, RPL18A, TM4SF1, HMOX2, EXTL3, MTLN, ITPA, RPLP2,
CCNI, LTBR, CLMB, ATOX1, IMP4, TMEM147, RHOG, KRT18, KISS1, PPIB, NTMT1, PYCR1, ETV4, PSMD3, MFGE8, LAMTOR1, IL24, IL18, RPS15, KLF16, PIEZO1, EIF3C, CCL3, RHOF, OAZ1,
IPO4, BCL2L12, BOLA2B, EXOSC4, MRPS34, PFDN2, ATAD3A, YIF1A, CAVIN1, CST3, SSNA1, CIAO2B, GADD45GIP1, AUP1, CLTB, CLUH, YDJC, TNFRSF12A, PTPRF, FBXW5, PHC2, HPCAL1, NELFB, VGF, PRRX2,
CLPTM1, ATG101, UBALD2, UCK2, TAGLN2, TRABD, TMEM109, GALE, RSL1D1, MICALL1, RPL28, FKBP2, EIF3G, ZNHIT1, DLGAP4, HSPA8, POLR2F, NHP2, ARFGAP1, EMP3, COMMD5, COX8A, NIBAN2, PES1, AHSA1,
EPHA2, SYTL3, RPL38, C11orf24, NRBP1, TBCB, FOXD1, TUFM, MLF2, IMPDH1, CDC42EP1, CLPP, WDR1, CSNK1E, GRWD1, GRINA, HM13, PLAU, KCNN4, FOSL1, SELENOM, RPS21, HYAL2, IFRD2, TROAP,
RNF126, FXYD5, PRMT1, AMPD2, DUS1L, QSOX1, FARSA, ASL, HSD17B10, FASTKD4, NF2, PPP1R14B, TIMM50, NCLN, RPS5, EFHD2, ATG4B, ARC, SLC66A2, IRAK1, UBTD1, RNASEK, SCYL1, CHPF, ZMPSTE24,
DNLZ, ALPL, PPAN-P2RY11, AP2S1, LMNA, JMJD6, C8orf33, FAAP20, ZNRD2, SH3BGRL3, TIMM17B, RRP1B, ARFRP1, TPM2, TRIB3, SNU13, UBB, CD151, CTTN, INTS11, MBOAT7, MCRIP1, CD320, NUDC, POLD2,
PLPP2, SMTN, EMILIN2, CD44, LRRC8A, ITGA3, OSBP2, SHISA5, HLA-E, GNG5, RPL41, RIPOR1, ATAD3B, SURF4, MOGS, ILK, WDR74, SCAMP3, DHX37, TNIP1, TSSC4, MPG, RRP12, SLC39A13, MRPL4,
ATP5F1D, SLC6A8, NPDC1, SYNGR2, AADAC, FGF1, B3GAT3, CSNK2B, BAK1, GSK3A, NECTIN2, DESI2, NDUFV1, TMEM208, PPM1F, RELT, RRP9, DHX30, RRP7A, CENPB, DNTTIP1, P4HB, PPP6R1, CSRNP1, NDUFA3,
CYB5R3, ZNF598, FAU, PPP4C, RUVBL2, RPL37, MED15, HLA-A, RPUSD1, RPS27, SNRPD2, TPD52L2, OTUB1, ELOVL1, MAFF, IL32, SGTA, POLR2C, PLIN3, CORO1C, TGFB1I1, CSK, ROMO1, TMEM158, SLC39A3,
MRPL41, INSL4, PPP1R15A, DDX56, MRPS2, GPN2, TIMM44, SIGMAR1, FSTL3, COX6B1, GPSM1, STX1A, DPH2, FLOT1, AGPAT2, KCNMA1, COPE, RPLP1, IMPDH2, RBM38, GIPC1, PINX1, SLC25A37, MRTO4, LY6E,
SH3GL1, MZT2B, FRMD6, GPATCH4, CTU1, LGALS1, PVR, MVP, SLC75A1, C19orf33, DAPK3, HSPBP1, PLEKHJ1, ITGA5, MRPL36, MTFP1, PHB2, URM1, SLC25A19, NSUN5, STK11, SLC1A5, NOC2L, EEF1AKMT4, RAPGEF1,
NT5DC2, UBA52, DUSP2, MAF1, AXL, PEX14, PPY, RPL37A, POLR2J, METTL26, ARF1, TRAP1, GAPDH, SAP30BP, SLC27A4, BAIAP2, MT1X, CAMK2N1, SNX8, S100A6, PELP1, LRWD1, RNASEH1, POLRMT, POP7,
ARID5A, CDH4, RELB, GAS2L1, GIT1, SPOCD1, SLC9A1, MCL1, HBEGF, FAM174C, CDC34, YRDC, AVPI1, RPL18, FKBP4, ERCC1, MDH2, NOSIP, FAM50A, P3H1, PLK1, MELTF, NDUFA13, CALR, NLE1,
LRRC59, BCL2A1, CENPT, LAMA1, SSR4, TRIM27, SLC25A39, PLOD1, PSMD8, TMBIM6, MEAK7, LAMB3, ISOC2, PDRG1, EGFL7, TMBIM1, SPRR2D, CTU2, PXDN, PPP1R16A, SLC7A5, ALG3, LRRFIP1, POLR3H, RPL8,
NEDD4L, ARMC6, AP1M1, EDF1, TAF10, MCRIP2, PRPF31, TMEM205, PI4KB, E4F1, CARM1, ECSIT, SLC35C1, ELOF1, INF2, NAA10, RFNG, IFITM3, NR1H2, RPL35A, SLC35F6, HSPD1, MAP1S, SYP, AAK1,
RBM42, EHD1, SSBP4, MZT2A, SPANXB1, CDC37, MT1H, THBS1, MLXIP, IPO13, GSTP1, CORO7-PAM16, PRPF8, BUD31, IL33R, NOC4L, FLNC, MOB2, PQBP1, NDUFS7, RPS2, B4GALT2, USP36, PRELID1, SACK1G,
NAPRT, CPTP, TRAF1, PIH1D1, ETNK2, GLIPR1, USB1, TYRO3, CORO2B, TSPAN4, NME1, DCTPP1, DNM2, TACC3, LOC112694756, CCNB1, BUD23, NR4A3, ESRRA, IL1RAPL1, RPS29, RABAC1, RPL35, SCG5, NFKB2,
CARD19, COMT, SCO2, GRK6, DDOST, APEH, EHBP1L1, PLK3, TKT, CBX6, ABHD14A-ACY1, SLC35A4, NOL6, ZDHHC18, MGAT4B, DUS3L, TNFAIP1, TRPC4AP, AATF, VPS51, CAPN15, LIMK2, SNAPC2, PUF60, PSMC4,
YKT6, PRPF19, BCAP31, IDH3G, ANTXR2, PPIF, EXT1, NUBP2, TWF2, IRF3, DGKI, APRT, AEBP1, CORO1B, ANKRD52, ENTPD6, PPP1R18, PLEKHM2, MGLL, PIM3, KRT15, ZDHHC8, RPP21, MFSD12, PUS1,
NDUFB10, VPS28, RER1, CREB5, CNN1, ZNFX1, SLC12A9, TRAF4, GTF3C5, BCAT2, KCNH8, PLEKHB2, ZNF316, KCNG1, CALB2, B4GALT3, TNFRSF10B, DNMBP, ASPSCR1, CDC42EP2, TACC1, C19orf53, ACTG2, NXF1, ASB6,
AKAP8L, MMP9, NDUFV3, RACK1, HRAS, ARHGAP1, MED10, S100A9, DIAPH1, S100A2, ANKRD13D, RUNX1, MVB12A, CD59, CCDC124, MCAT, CCL20, SERTAD1, SNRNP70, MRPL54, POLR2I, HDGF, DDX49, TSC22D4, UBE2J2,
OGFR, SCAND1, DDRGK1, NOP10, TTC9B, CXCL8, PLA2G15, CLU, OSMR, ARAP1, NDUFA11, PTOV1, CAPNS1, PSMD13, PUSL1, PTCD1, EIF2B3, CD40, DUSP12, F12, DCXR, TRMU, EGLN2, WTIP, SYNJ2,
ELOB, PSMC3, BYSL, AGO2, ARHGAP22, RALY, HSPA4, NFKBIE, FGF5, ZFYVE27, ITGB5, BRD2, POLR2E, PTDSS2, ARHGDIA, GSTO1, EBNA1BP2, FIBP, RPS19, MAD2L2, NTHL1, SH2D5, RUVBL1, ISG20, RAD23A,
SPATA20, TOM1, GNB2, SIRPA, TANK, TRAPPC3, ABL2, KLHL21, RABGGTA, AURKAIP1, MICAL2, CHMP1A, SLC5A6, SIRT2, STARD3, FUOM, PTGES3L-AARSD1, TEAD4, MAP2K2, TRMT61A, SAMD4A, ZSWIM8, SZRD1, ARL2, THAP4,
MAN2B1, NDUFB7, DDX39B, MRPL52, SAMM50, ACTN4, MTCH1, ANKS3, WWC1, PLXNA1, CCND3, NR4A1, MYO1E, MMP14, CUEDC1, DDA1, CCDC137, TRAF7, RNF181, UQCC3, LARGE2, BRAT1, MICOS13, TTLL12, RPL36,
LRFN4, SLC25A22, GPR176, PFDN6, EPN1, TP53I13, MRPL23, PSMB6, MRPL12, UBE2M, DDX39A, CIAO1, WDR18, CDK11A, DOK7, LBHD1, JMJD8, ERGIC3, PEF1, ACTR1A, ACOT7, SAA2, DDX41, ANXA3, LSM10,
OCIAD2, MPST, SELENON, PSMG3, MRPS26, NPM3, MAFK, WRAP53, TBL3, UTP11, RNF25, POMGNT1, PROSER2, POLR1D, RNF26, INTS1, HMG20B, PTPRN, POLR3D, NSMF, SERP1, CPNE5, LMF2, MAGI1, MRPL40,
ARPC1B, CANT1, EXOSC5, SPSB1, UQCRC1, GPR3, PSMC5, TMEM258, CNIH4, COTL1, MIIP, PITX1, SMARCD2, XRCC1, NDUFS8, MRPL55, FBLIM1, RHBDF2, ITPRIP, PHF5A, DUSP7, HSPB8, NAT9, RPS6KB2, BRMS1L,
MYCT1, ALDH1B1, SLCO4A1, DMKN, GDI1, TSKU, DUSP3, UBE2N, TAPBP, VDAC2, TMED3, CKB, DAGLB, COX5B, TOP3B, DGAT1, TSPAN9, SCARB1, ADGRE5, VASP, DRG2, RPL29, KATNB1, LRRC75A, NPAS2,
EMD, JUN, EIF4G1, GRPEL1, XPO6, MRPS25, DCBLD2, HSF1, TMEM132A, ELOA, MMP3, SLC25A6, AAMP, CCM2, TACR1, YWHAB, DPP9, MYO9B, COX6A1, HOMER3, PSMB3, YIPF2, GNA12, PGAM5, CXCL3,
MAP3K11, RPS18, SUPT5H, LZTR1, TMEM171, CCL4, ABHD2, BCS1L, COASY, UBE2S, FUS, FGF18, SERPINB8, PTRH1, SELENOW, PPP2R5B, RFTN1, LDLRAP1, FN1, MGAT5, DAZAP1, TNIP2, IER3, TMEM101, CDK2AP2,
GET3, CISD3, RPS6KA4, ATP5ME, ENO1, TPTEP2-CSNK1E, FASN, PSME2, CCDC86, RPSA, SEC14L3, CCT7, TMED1, PIMREG, ARHGEF18, TWNK, GFOD1, PCNX3, VAC14, MAZ, SSR2, TMEM120B, SF3B5, ITPKC, TEX264,
IP6K1, G0S2, GDPD5, MRPL24, SLC35F2, IL6R, KLHL25, SEM1, BSG, NDUFC2, DLST, UTS2B, RPS9, MECR, PRXL2B, GRAMD1B, TBKBP1, EIF3D, IDH3B, TMEM120A, PSMG4, RANGRF, UBL7, BCL2L1, CHST10,
NFKBIB, PDCD11, TRNP1, RNPEPL1, TPRA1, XAGE1A, BCKDK, ASPHD1, ENDOV, TOMM34, RANBP3, PRICKLE1, CLK3, EHD4, RAB35, BAG6, PPP5C, LRP10, GEMIN7, ZNF581, TLE3, TMUB1, RAC2, R3HCC1, VSTM1,
PPIE, ZFP41, TAC4, TECPR1, C11orf68, IL23A, PKDCC, CDK5RAP1, KRI1, SDHAF1, FKBP10, TMEM201, UBIAD1, SAMD4B, SPOUT1, RAP1GAP2, FXYD2, SLC2A1, HLA-B, TMEM184B, UBE2L3, RFT1, AKT1, WDR3, MOB3A,
NPIPB5, PRDX2, FAM120C, PMPCA, PLEKHM1, COL22A1, GLRX3, PTGES2, DEF8, ZNF444, ACSF3, HYOU1, DDX3X, UBA1, NR2F6, CATSPER1, MSX1, BAG3, SYDE1, SLC67A1, NLRP3, SERF2, TAF6, KIF17, DHX34,
NOP2, SLC45A3, TGFBRAP1, KEAP1, GMPPA, SLC43A3, RMND5B, NANS, STK11IP, SLC7A6, TSEN54, GGA1, OLAH, TSPAN17, DERL1, EVA1A, RAB1B, MVD, ST6GALNAC4, MRPS11, EMC6, LETM2, SLC25A38, CNPY2, KLHDC3,
CD22, MRPL14, CAPN10, KIF2C, STK40, AGRN, PEA15, ZNF787, TMED9, UNC13D, MANBAL, CD82, MRPS18A, CREB3L4, CCND1, UBXN6, CEP170B, ABHD14B, SUN2, SNCB, PITPNM1, TRIM8, HAGH, PEX16, MAPKAP1,
CSF2, AGTRAP, TMEM259, EIF3B, DUSP5, PHPT1, ANKRD39, MAFG, DRAP1, NDUFA9, FSD1, GNA11, CASP4, ARRDC2, PPT2, SURF2, GTPBP6, FXR2, PTPRH, RAD54L2, DNPH1, APOOL, UTP18, TRMT112, GMNN,
WDR77, WNK4, CD274, ATP5MF, ST3GAL1, TPGS1, DCLK1, TMOD1, TMEM165, IL4R, SEZ6L2, BOK, GNL3L, SLC5A10, BRINP2, PEMT, NCSTN, ACD, YIF1B, NUDT22, TLE5, MROH6, TMEM115, CARD11, LIF,
BCAR1, CTDP1, DOHH, UPK3BL1, RBM14-RBM4, MRM1, ADAM12, UNC50, NOTCH2, SH3RF2, PYCR3, C1orf159, PHLDB3, SNAPC4, MRPL13, HSP90AB1, KIF1C, EDEM2, ERGIC1, PRMT5, DPM2, GTF2F1, LGALS3BP, DUSP8, CEP89,
TMEM222, JOSD2, LSMEM2, SLC6A4, NDUFB9, UNC93B1, C19orf25, CSNK1G2, KHSRP, IL15RA, CD276, MYL12B, TESK1, SLC19A1, NOL7, MAD1L1, LDLR, VPS4A, DTNB, SHANK3, QTRT1, TOLLIP, PRR11, MOGAT1, CPSF1,
DGKD, CLSTN1, MDGA1, C5orf46, VAV1, ZMAT5, RPUSD3, ZDHHC3, TTYH3, MPRIP, DVL3, NPRL3, PRDX4, PAXX, NPLOC4, REXO2, STX10, TPST1, SPNS1, KLF6, TIMP2, LY6K, M6PR, TNFRSF21, MAPK12,
APBA3, HELZ2, DUS2, IL27RA, CCDC22, INTS12, COL13A1, ZNF703, ARHGEF2, PSMD1, PIGU, NT5C3B, NCS1, PCBP4, ETV5, PPP1R13L, NOL12, PTRH2, TXNRD2, ETF1, UFM1, MGST2, PRDX5, ZFAND2A, DNAJA1,
ZNF296, SHMT2, RHOBTB2, SH3BP5L, COLGALT1, PRMT7, AREG, VEGFB, DHDDS, CHCHD5, CDK16, UBXN1, GLRX, SCRIB, CXXC1, HMCES, MYC, FLNA, IL6, CSNK1D, TBC1D22B, NUCB1, MYL5, RPS25, PRR7,
VEGFC, SORBS3, ZMIZ2, DGKZ, SFXN3, FAM89B, NPPB, RUSC2, SMURF1, DCAF13, ERCC2, LPXN, FANCE, ATP13A2, NSDHL, UROD, GFPT2, ANKRD13B, C3, COL4A2, AIFM2, TOMM22, BID, TOR4A, STOML2,
CDR2L, EIPR1, ARHGAP10, PRAF2, POLDIP3, HADHA, NEDD8, LCAT, LSR, PPFIBP1, TCOF1, SMG5, ACOD1, CCT3, BCKDHA, SBF1, NOB1, TP53RK, BRIX1, ARHGEF25, CHLSN, DFFA, POU2F2, PFKFB4, PPP2R1A,
MRPL30, OAF, RNF24

Decreased expression (1501):
TUBB, CLPTM1L, TMSB4X, TPM1, BMP4, LOXL4, EDN2, PCLAF, CXCL14, GINS2, TYMS, MAGED1, RHOBTB3, MCM6, TMEM37, ID1, STMN1, EEF1A1, PCLO, RRM2, HSPA1A, BEX3, FOXS1, HAPLN1, TPT1,
CPA4, MCM3, NFKBIA, TRIM16, MAB21L4, CALM2, TMEM106C, GADD45B, DEPP1, TUBA1A, PRAME, ANP32E, LRRC37B, RPS4X, DDB2, GNAS, PLCXD1, LOC102724023, FTH1, DUT, ALDH3B1, UCP2, RNF187, CYB5A, NDN,
HRCT1, NPC2, HBP1, SMAD6, TUBA1B, MUSK, SVBP, FEN1, RPL5, SVIP, PDLIM1, NDUFAF8, FSTL1, ARHGEF40, SLBP, TARDBP, RPS8, TUBB2B, HENMT1, F2R, TUBA3C, WNT11, SLC12A7, DDX17, ERG28,
CXXC5, CDKN2D, BEST1, UGP2, APOBEC3B, RIMS3, ZNF467, HMGN3, MAGEF1, RPL11, PRAG1, MELK, ANXA10, TPGS2, AMIGO2, RBM3, CDKN2C, SMIM29, XPC, TRIR, MN1, KHDRBS1, LMCD1, TGFBI, DHRS2,
SH3BP5, GLI2, RPL3, MYH10, CDC42EP3, WDR76, MCM5, CRIP2, GSTM4, NBEAL1, PLK2, SALL2, NXN, ALOX5, DSN1, ZWINT, GABARAP, GXYLT2, JUND, TUBB4B, NAP1L1, SRSF3, XPO1, CDC6, POLR1A,
SCX, TCP11L1, CUL4B, KRT10, SUMO2, CDK4, PDIA6, ZBTB5, ARL6IP1, ACKR3, MORF4L1, IMPA2, CIAO2A, PLAC8, COL16A1, YWHAQ, BLOC1S6, TOP2A, NEURL1B, RPS20, CDKN3, WASHC5, CBX2, PPP1CC, GLS2,
SDC2, RNF103-CHMP3, MXD3, HSD17B4, RMI2, CROT, RPS6, EIF3L, SEPTIN11, PDGFRB, LDLRAD4, FN3KRP, SPG21, VMP1, GLYAT, TSC22D1, CCNG2, NACA, SPARC, MAGEA1, PTMA, RPS12, RPL23, RAD21, TTC3,
EIF2AK2, PFN2, NREP, GID8, TRIM5, TAF9, ABLIM1, KTN1, UXT, PIK3R3, MPLKIP, IRF2BP2, CNN3, ALDH9A1, SLF2, ZCCHC3, MIMS2, CCNL2, CDK2AP1, ACAA2, RPS27L, TMEM14A, CAV1, VAMP1, ADNP,
RPS23, MTHFD2, MARCKSL1, ANXA5, BMP5, PAPSS1, AMPH, ARID1A, ARL3, ARL6IP5, FOLR2, LRRN1, SDR39U1, TOPBP1, MATR3, SAC3D1, UBE2E1, PGRMC1, NEFL, CIRBP, PXMP2, CTSV, MPC2, SGCB, IDH1,
HEXIM1, UNG, HNRNPDL, HNRNPA1, IER5, HNRNPD, PCBP1, GSN, RPL27A, COX7A2L, ZNF404, TMPO, TSPAN3, LRIG1, RPL7, NOTCH3, PER3, TAB2, SIVA1, TEAD2, TFG, PNN, DAND5, UBE2E3, STRBP,
TAF7, IFT52, LDHB, SKA2, PEX11B, BNIP3L, EID1, RPL6, PARD6G, NAB1, MFAP1, AKIP1, SOX4, TMED10, S100A10, RPL17-C18orf32, CDKN1C, STARD4, ANXA8L1, EI24, IER5L, USP21, LIMS1, CENPF, CARHSP1,
PPP4R3A, SRSF9, RNF11, MSMO1, POMZP3, SRSF2, CREB3L1, C11orf71, CCDC80, ZSCAN9, ZFYVE26, ISCA2, STIL, LSM5, THAP11, MBOAT2, RUSC1, MCM7, CCDC90B, FAM111A, KIF11, SSC4D, FECH, CBX4, AGPS,
KHK, WTAP, ARL4C, ACTL6A, ARFGAP3, TUBA1C, IVNS1ABP, ERH, RPS3A, FANCF, RNF38, NIPSNAP2, MDK, SLC38A2, ATP5PF, KCNMB4, GTF3A, TMEM45A, GLIS2, TNFSF9, PITPNB, ATPAF1, GLO1, PARP2, KIF20B,
PARP14, CCNG1, CBX5, KANK2, PRDX3, HOXA10, SAV1, SH3BGRL, ELAVL1, OSBPL10, POLA2, SRP14, MCUR1, LYPD6, YWHAZ, TMSB15B, SIN3A, FYTTD1, CCDC24, FOXO6, KMT2E, USP1, ESCO2, WDR82, HNRNPC,
MBTPS1, KDM5A, ENAH, HNRNPA2B1, SYNPO, NMT2, ALDH6A1, TCF7L2, FDXR, HPS4, CD70, TNS3, MTREX, PALLD, CLTC, CTSL, HINT3, TUFT1, TCF19, E2F2, KIAA1671, TIA1, NHSL2, CSE1L, TRO,
CTR9, CTF1, ANP32B, EDIL3, RPS13, AKR7A2, VMA22, JPT2, ALDH7A1, RAB7B, GFM2, B2M, SH3BP4, E2F1, SAE1, AK5, RBM5, HIF1A, KREMEN2, RPL34, DNMT1, TSPYL5, RHOT1, RBMS3, RNF141,
CCDC34, COBL, FZD2, EIF4G2, YWHAH, PCNA, C20orf96, CAPZA1, SAP130, CKS1B, ZCCHC24, SNRPG, ACO1, CKAP5, NFIB, ZMYM3, TUBA4A, UBE2V2, ZNF580, RBP1, FHL2, RAN, HACD3, MAP1B, CMBL,
PGK1, ZKSCAN2, ITGAE, PINK1, YY1, CMAS, SERF1A, CLSPN, TAF11, BTG2, RAB11FIP4, ACTR10, SND1, NUDT15, VAMP2, DNAJB1, PIGC, ANAPC15, SGCE, TAX1BP1, HMX2, SQLE, ASS1, CA12, AHNAK2,
PTCH1, ZNF395, RFK, CLIP3, CENPM, HEBP1, TMEM230, GSDME, ST6GALNAC5, HDGFL3, CTBP2, CASP6, ZFAND6, TMEM107, PGM1, CALM1, RPL9, ST13, MPC1, N4BP1, ADGRG1, ERGIC2, FUCA2, ACYP1, CDCA7L,
ADGRD1, VASN, SETD2, PBK, EPDR1, RHNO1, ZCRB1, AP3B1, ATP5PB, BDH2, ZXDB, TUBD1, GDE1, TMEM237, FOXN3, ABAT, TPD52, WBP11, HMGB2, SLC25A1, SSRP1, TELO2, COMMD3-BMI1, HMGN1, ISCU,
COMMD3, MRFAP1, PEX2, EIF4A2, USP39, JPT1, HUWE1, SLC25A5, SEC11A, AARD, BOD1, RNF144A, TP73, CDKN1B, ITGBL1, HAUS4, IDH2, SHOC1, HNRNPR, G3BP2, LGALSL, L2HGDH, SMYD2, BLMH, NTAN1,
HERPUD1, ALDH3A2, EFNA1, DERA, ZBED11, NBDY, CSDE1, TMEM123, MOXD1, C1orf198, NCK2, RPS27A, RFX5, SLC35E2B, CHCHD2, PIANP, RBFOX2, DDIT4, CREBZF, MAGEA4, SSBP2, IMMT, PRKRA, TP53INP1, AMZ2,
SERPINH1, CCDC74B, IFNGR1, NUAK1, MRPL43, MTHFD2L, CNPY4, HERC1, CLIC4, PPM1D, RAB26, TMEM98, PMEPA1, PKP2, CHCHD1, SEC23B, ASH2L, TIAM2, OLA1, CLCC1, PNMA1, RNF115, BAG2, CHMP1B, BIRC7,
CSDC2, RECK, JAZF1, ERV3-1, UHRF1, RBMX, NDUFS2, NIPSNAP1, ZNF347, INPP4A, LANCL1, SMARCA5, RAD51, MED14, RBM12, CBY1, SEPTIN2, COA4, MRPS6, IFT22, ITGAV, HNRNPM, SMIM19, PBX1, DAAM2,
NUP62, TUB, ORC3, MTPN, OXCT1, HDAC2, LSM14B, PPP3CA, DDX5, LACTB, RFX2, QSER1, SYT17, CRELD2, RBPJ, FUNDC2, SNX18, PGRMC2, PYURF, EPC2, UBAP2, RNF213, FKBP3, CENPS-CORT, CCDC25,
SCD, STAU2, CDC42BPA, COX14, HOXC10, ATP5IF1, PRDM2, CFDP1, KLHDC2, LAMA5, HSDL2, REXO5, ARHGAP11A, ERBIN, PKIB, ATG3, APBB2, MRGBP, PSPC1, C11orf58, WDFY3, STK17B, CERS6, ARPIN-AP3S2, SMG1,
DONSON, METAP1, PDCD4, S100PBP, GOLGA4, CMPK1, VBP1, LEPROT, DNAJC14, SLC16A1, CNBD2, MLLT11, COMMD6, TOMM7, ABI2, NDRG3, MAGED2, PHF21A, RFC5, ARPC5, MYO5B, FOXF2, RHOA, MAF, SESN3,
GINS4, ANAPC16, USP9X, SOCS4, HNRNPH2, CENPI, QRICH1, FAXC, GCFC2, RAVER2, FAM32A, SYNGAP1, RASSF4, MAGT1, SMC1A, MAEA, KNOP1, PRIM1, TRIAP1, NEDD4, CFH, GNPTAB, SMIM7, RARRES2, CKAP4,
WFS1, CDC23, MAGEA8, FBXO9, CYP26B1, SERPINE2, FZD1, PPP4R3B, MAD2L1, PNRC2, GOLPH3L, HOXA7, CREB1, DPYSL3, GINS1, AKR1C3, RHBDL3, SNX5, DHFR, NCOA6, IDE, TYW2, STAM, RAB5IF, KLHL9,
KLHL5, MPP7, APPL1, CPNE3, LUC7L3, PHF6, NMRK1, ARF6, ARL2BP, ATXN10, TUBB6, EIF2S2, COL1A1, ANAPC11, GNPAT, MAGED4B, NUCB2, CETN2, ANP32A, VPS72, TSPAN31, RBM23, ERCC8, STYX, AKR1B1,
TBC1D5, NUDT18, C2orf69, MCMBP, FBXO5, HMG20A, WBP1, NSA2, HNRNPA0, RBBP8, CLCN3, LPIN1, PHLDB2, PIF1, CHAF1B, HIP1, MRPL33, COPS4, SEC61A2, CCDC71, TYW3, COX18, KANSL1, UBE2J1, MOCS2,
AACS, POGZ, NME3, PDIA3, TCEAL2, SEC23A, NUDT16L1, PRKRIP1, KIF5B, RAP2B, CNOT1, FBXO21, ING4, CABLES2, RBM4, FAM156B, MAPK9, RHOB, RAB43, USP28, RBM7, CREBL2, SPACA6, NCKAP1, P4HA2,
PDXK, HTR1D, KLHL2, CYLD, KLK6, ARSI, PPA1, OSTC, EPHX2, EPB41L3, SUPT16H, PAPOLA, POLE2, EIF4EBP2, ZNF260, HTATIP2, IP6K2, MTX3, DIXDC1, POLD3, PTGES3, NSMCE3, EEF1D, TRIP12, BUB3,
KCNH2, GPX8, HOXB3, SPIN3, RPL32, USP34, GTF3C6, YBX3, EEF1AKMT2, ABHD10, CYCS, PRPSAP2, AZIN1, CSTF1, MED4, NRGN, GTF2A2, AP4E1, PANK3, SETD7, NTM, ENC1, RCCD1, HYLS1, RCAN2,
TNNT2, GBE1, TM7SF3, KRT80, HNRNPK, SMC5, MRPS10, DBI, SEPTIN3, SLAIN2, PCF11, BICDL1, ZNF766, ASIC1, LTAP1, LPCAT3, MFAP3L, AMOTL1, ZNRF2, TEF, AGGF1, NOL4L, MTOR, HOXD11, C1orf174,
PUM1, RPS6KB1, CALD1, VPS4B, ZNF28, NSG1, U2SURP, CD46, ZNF514, MSL3, PRKCA, MRPL50, CTSC, COA1, SSH2, BRK1, ING3, RXYLT1, DCHS2, SRD5A1, NANOS1, YTHDF1, ADGRB2, ARHGAP5, FKBP9,
RTL8B, MPPE1, IST1, CMTM4, NIPSNAP3A, COL9A2, MYCBP2, MCM8, UBE2L6, ZNF644, CYTL1, SETD9, CDPF1, MAGEA12, THAP8, NACA2, PPA2, RBM17, URI1, ASCC1, ROGDI, CCZ1B, MRPL48, SOCS1, RPL4,
GNAL, DNAJC13, SDHAF3, STAU1, FBXO22, KLHL12, EBPL, NUDT19, EAPP, ACSL3, SDC1, ST3GAL5, COA3, RAB15, CTNNA1, MED20, RPL12, PUM2, SLC30A9, SELENOH, WRNIP1, ZNF331, TSPAN7, NCBP2AS2, C1QTNF2,
HR, NEMP1, RIPOR2, MTA3, ZBTB35, TNRC6B, BARD1, CBFA2T2, ARL8A, ILF3, MASTL, DCP2, SYCP2, KCNK1, TRIM32, ETV6, HINT1, ZNF227, NUSAP1, PRPS2, ALPP, ADI1, SUPT7L, HOXC6, PJA1,
C12orf75, WDR26, ARMC10, ATP6AP1, S1PR3, GLRX5, PABPC1, HSBP1, GPC4, CPSF6, HECW1, ATP11B, TCEA1, DRC8, SLC35A1, HNRNPF, VTI1B, C22orf39, CKAP2, OLFM2, TCEAL8, ATP6V1A, OAT, HOXC11, SMAD7,
MCUB, RBM12B, FAM149B1, SMAP1, ZC3H10, TMEM200C, RPAP2, CKLF, FST, SLC39A13-AS1, SMAD5, NUCKS1, UBLCP1, IFNAR2, MRS2, RTRAF, HDDC3, ERCC6L, RPRD2, LDHD, FOXA2, NADK2, SCPEP1, PREPL, DEMA1,
DDX23, COPS2, WWC2, BNIP2, ZNF664, UFC1, FEM1B, UQCRQ, SOD1, AXIN2, DHX9, UACA, SNTA1, BBS4, ZW10, ESPL1, RPL23A, MINDY4, GSTA4, RANBP9, SYNE2, CNOT11, BCL2L11, KIF4A, GPX7,
PPP2R5C, MRPS16, NOVA1, HADH, EDRF1, PODNL1, MKRN2, HIBADH, RAPGEF2, TP53I11, CFL2, ITGB1BP1, NIPA1, ARMCX2, UHRF2, FAABTP, IDS, ATG10, BLZF1, PSMG2, OXR1, BPTF, KCTD9, CMC4, KATNAL1,
UBAC1, PPIC, ZNF547, RHOBTB1, CYTH3, SCGB1D1, ZNF738, MTHFR, LAMTOR3, SUMO1, ZNF274, RING1, ZNF346, SETD1B, VIM, IAH1, RRAGD, COPS7A, DIDO1, KIF20A, SLC30A3, LYPD1, MTMR10, ZNF627, POLE4,
PTBP3, HES6, C17orf75, ZNF24, TMEM92, TRIP13, ZNF33B, BCAS2, SMIM10L1, TLK2, SLC9D1, TUBG1, DEPDC1B, TFDP1, TFDP2, SREBF1, POU2F1, GALNT17, ZNF281, SNX6, JAM2, CEBPG, GPNMB, ZC2HC1A, ORC6,
STARD8, ANAPC13, IRS1, UBP1, CYFIP1, TMEM218, KDELR3, RXRA, PKP4, HOXA4, SAMD8, PDCL, MAP2K1, RTF1, RBBP4, MBD5, SLC31A1, PSD3, TRAPPC6B, USP37, CHAF1A, AGTPBP1, LRTOMT, TPMT, FOSL2,
MSH5, NTPCR, RSRC2, SLC25A15, GTSF1, FAM222B, ARMC1, ARLN, TMPRSS3, GABPB1, OSBPL9, HMGB1, C1QBP, FAM120AOS, PLCD1, EXOG, NCOA1, ZWILCH, CPOX, GGTLC2, INKA2, APPBP2, TIMP3, TOP2B, ADD3,
AADAT, PRKACB, SNX4, NIN, SEPHS1, COA5, FRMD5, ABHD4, ATP6V1G1, DCUN1D4, SRRD, KCNJ3, REM2, TK1, SOX12, SLC30A5, SSUH2, MISP, STK39, EXO5, NUDT11, OGA, ENOPH1, AP3S1, CPA5,
KAT6A, MYO18A, IL13RA1, ATP5PO, KLF11, ZMIZ1, EID2, BMPR2, C8orf58, AKT3, BAZ1A, MAPK6, GRB7, NONO, CSTF3, ZNF704, GPRASP2, ACADM, GTF2E1, ZCWPW1, RRM2B, COXFA4, ZNF512, CAPRIN1, TRIM6-TRIM34,
BLOC1S5, VRK2, SCAF8, ZC3HAV1, CMTM8, CASP7, PPP3CB, XRCC5, MTUS1, CBX1, DDX46, HOXB7, CDC25C, SF3A1, PRMT6, TCF12, RNASEH2B, TRIT1, UBXN2A, RAB23, TMX1, TRIM62, WNT6, KNSTRN, SELENOT,
MRTFA, JMJD7-PLA2G4B, OGDHL, CITED2, AJUBA, UBXN2B, PCSK5, SRSF7, EPB41L5, TUBB2A, FGF11, CENPL, CCNT2, AP1M2, HERC2, NDUFAB1, RBBP6, PKD1L2, SCCPDH, TINF2, ICE2, TTF2, ZFHX3, MAT2B, CD109,
RPS16, ZFP1, PRKD3, INPP5D, PPP2CB, SLC1A3, NDUFS4, CNIH1, BCORL1, TOR1B, ASRGL1, NARS2, EFCAB14, FNBP1L, LACTB2, SSX2IP, PHF3, DCTN6, NLRP4, GOLGA7, L3MBTL1, ZNF445, TEDC2, C3orf38, ATAD5,
NINJ1, PPP4R1, BBX, EXOC5, REST, FAM111B, HDAC1, ITGB3BP, CBLL1, PRR36, DPY30, BACH2, SHROOM3, PFDN1, SNAPIN, CENPN, FBXL17, SNCA, SLTM, EFR3A, CRYAB, CPT2, DCAF12L2, USP47, MOAP1,
GSTT2, SFR1, B4GAT1, AP5M1, LFNG, RPS24, ZNF362, ADIPOR2, PCM1, FAM120B, NSD2, ARL4D, ZBTB25, PSMB9, IGSF3, SUMO4, MSH6, VPS39, RCBTB1, CD2AP, SC5D, SYTL1, PCYOX1, ZNF45, OSGIN2,
TMEM106B, PSMA1, MTMR4, VPS35, RCOR3, TLE1, IRF2BPL, ZNF503, SRSF5, ZNF83, KIF15, MYORG, TSPYL1, SLFN12, ZCCHC8, TMEM255A, DDX60L, PPP2CA, HNRNPA3, ARFGEF3, KLHL7, SMC4, GNAZ, ATRX, SHQ1,
PLCE1, KLHL23, SKIL, HTATSF1, PEAK1, OIP5, IGSF9, GTF2IRD1, CNBP, MRI1, LRIG3, HNRNPU, ZNF518A, GLT1D1, PKNOX1, EID2B, PSAT1, TRERF1, SEPTIN6, STK38, RPL13A, SMARCE1, PRSS8, ECHDC3, CCN2,
ALMS1, ASCC3, ZNF135, WDR20, EFEMP1, CEP78, ZDHHC2, RPRD1B, TMEM14C, TCP1, ELFN2, HDDC2, PPM1A, TRMT5, PITX2, ZNF189, CCDC152, EPHB6, PSRC1, QPRT, TRIM45, RTKN2, CDK6, POLH, CUTC,
CEP57, GOPC, SH3PXD2A, WDR91, TERF2IP, TGM1, CACFD1, SLC40A1, ABRAXAS1, FAM168A, NPR2, DAZAP2, CANX, PPP2R2A, HSDL1, C5orf24, FUCA1, SEC23IP, RCAN3, SYT12, FRAS1, BAIAP2L1, DNAJC25-GNG10, EGFLAM, UBE2Q2,
WDR11, SARAF, DECR2, ACBD5, DCBLD1, HIGD1A, C8orf88, TMEM143, SYNJ2BP, RRAGC, RGMA, DHX32, EIF3F, BBC3, USP46, TRA2B, RCN1, G3BP1, PTPN14, MCM10, PABPC1L, TADA1, RAB11FIP1, ZNF90, CAND1,
HPS5, MESD, LRMDA, TAFA5, SLC29A3, PRKAA2, IFT54, ZNF487, CTNNAL1, PLPBP, EIF2AK1, MAGI2, TGIF1, TMPRSS4, SAYSD1, RTN4R, TMEM271, DNA2, SRP9, OAS3, CCDC43, HDLBP, LSM4, HDAC11, MEAF6,
ZNF761

Gene set: AB-71-CI37_0.1uM
Dose=0.1uM, Deoxypodophyllotoxin, Cyclooxygenase-2 Inhibitors;Angiogenesis Inhibitors;Non-Steroidal Antiinflammatory Drugs targeting CASP3, PTGS2 (Novartis, 345501)
Link: https://pubchem.ncbi.nlm.nih.gov/compound/345501
